# Defactinib

Organism: Homo sapiens
Source: Harmonizome dataset DeepCoverMOA Drug Mechanisms of Action
Set type: drug perturbation
Association: gene-small molecule associations by differential expression of gene following small molecule perturbation
Measurement: protein expression by mass spectrometry

High expression (99):
- HNRNPU (heterogeneous nuclear ribonucleoprotein U)
- CLK1 (CDC like kinase 1)
- CPEB3 (cytoplasmic polyadenylation element binding protein 3)
- PAFAH1B2 (platelet activating factor acetylhydrolase 1b catalytic subunit 2)
- KAT6B (lysine acetyltransferase 6B)
- FBXL6 (F-box and leucine rich repeat protein 6)
- SPAG17 (sperm associated antigen 17)
- METAP2 (methionyl aminopeptidase 2)
- PSPH (phosphoserine phosphatase)
- AADAT (aminoadipate aminotransferase)
- GPR180 (G protein-coupled receptor 180)
- SEZ6L2 (seizure related 6 homolog like 2)
- SLC7A11 (solute carrier family 7 member 11)
- B2M (beta-2-microglobulin)
- LYPLA1 (lysophospholipase 1)
- CLK4 (CDC like kinase 4)
- ZNF175 (zinc finger protein 175)
- TTC14 (tetratricopeptide repeat domain 14)
- NIPA1 (NIPA magnesium transporter 1)
- POLD2 (DNA polymerase delta 2, accessory subunit)
- NTAQ1 (N-terminal glutamine amidase 1)
- CLK3 (CDC like kinase 3)
- TMBIM6 (transmembrane BAX inhibitor motif containing 6)
- TACSTD2 (tumor associated calcium signal transducer 2)
- ASNS (asparagine synthetase (glutamine-hydrolyzing))
- ATP6V1F (ATPase H+ transporting V1 subunit F)
- GPT2 (glutamic--pyruvic transaminase 2)
- TYK2 (tyrosine kinase 2)
- CDC37 (cell division cycle 37, HSP90 cochaperone)
- HKDC1 (hexokinase domain containing 1)
- RHBDD1 (rhomboid domain containing 1)
- SLC1A4 (solute carrier family 1 member 4)
- ICAM5 (intercellular adhesion molecule 5)
- SHC4 (SHC adaptor protein 4)
- YBEY (ybeY metalloendoribonuclease)
- EIF4EBP2 (eukaryotic translation initiation factor 4E binding protein 2)
- KMT2B (lysine methyltransferase 2B)
- ASIC1 (acid sensing ion channel subunit 1)
- SF3B5 (splicing factor 3b subunit 5)
- PTOV1 (PTOV1 extended AT-hook containing adaptor protein)
- CHST3 (carbohydrate sulfotransferase 3)
- CCNE2 (cyclin E2)
- NHP2 (NHP2 ribonucleoprotein)
- MBOAT2 (membrane bound glycerophospholipid O-acyltransferase 2)
- FUS (FUS DNA/RNA binding protein)
- S100A14 (S100 calcium binding protein A14)
- MGLL (monoglyceride lipase)
- KLHDC10 (kelch domain containing 10)
- HAUS1 (HAUS augmin like complex subunit 1)
- CASKIN1 (CASK interacting protein 1)
- AKAP6 (A-kinase anchoring protein 6)
- PTPRF (protein tyrosine phosphatase receptor type F)
- TWSG1 (twisted gastrulation BMP signaling modulator 1)
- BRCC3 (BRCA1/BRCA2-containing complex subunit 3)
- TSTD1 (thiosulfate sulfurtransferase like domain containing 1)
- PSAT1 (phosphoserine aminotransferase 1)
- TRIR (telomerase RNA component interacting RNase)
- HIF1A (hypoxia inducible factor 1 subunit alpha)
- FBXL8 (F-box and leucine rich repeat protein 8)
- TOMM5 (translocase of outer mitochondrial membrane 5)
- ITGB4 (integrin subunit beta 4)
- CFAP410 (cilia and flagella associated protein 410)
- CPLANE1 (ciliogenesis and planar polarity effector complex subunit 1)
- WIZ (WIZ zinc finger)
- XTBD1 (XRN2 binding domain containing 1)
- MTHFD2 (methylenetetrahydrofolate dehydrogenase (NADP+ dependent) 2, methenyltetrahydrofolate cyclohydrolase)
- NHSL1 (NHS like 1)
- GAS6 (growth arrest specific 6)
- SYTL3 (synaptotagmin like 3)
- SLC7A1 (solute carrier family 7 member 1)
- HSD11B2 (hydroxysteroid 11-beta dehydrogenase 2)
- GON7 (GON7 subunit of KEOPS complex)
- HRAS (HRas proto-oncogene, GTPase)
- TIFA (TRAF interacting protein with forkhead associated domain)
- UBXN8 (UBX domain protein 8)
- CLIC4 (CLIC family member 4)
- VPS37A (VPS37A subunit of ESCRT-I)
- AP1G2 (adaptor related protein complex 1 subunit gamma 2)
- PIP (prolactin induced protein)
- TESC (tescalcin)
- EFNB2 (ephrin B2)
- ARL15 (ARF like GTPase 15)
- COASY (Coenzyme A synthase)
- ENTPD7 (ectonucleoside triphosphate diphosphohydrolase 7)
- RPL37 (ribosomal protein L37)
- ZNF483 (zinc finger protein 483)
- PNPO (pyridoxamine 5'-phosphate oxidase)
- CCNE1 (cyclin E1)
- SUGCT (succinyl-CoA:glutarate-CoA transferase)
- ACTR1B (actin related protein 1B)
- IGFBP5 (insulin like growth factor binding protein 5)
- CD320 (CD320 molecule)
- TSPAN4 (tetraspanin 4)
- PHGDH (phosphoglycerate dehydrogenase)
- ZC3H12C (zinc finger CCCH-type containing 12C)
- TECR (trans-2,3-enoyl-CoA reductase)
- BLOC1S2 (biogenesis of lysosomal organelles complex 1 subunit 2)
- FAM133A (family with sequence similarity 133 member A)
- AREG (amphiregulin)

Low expression (98):
- MGRN1 (mahogunin ring finger 1)
- LIFR (LIF receptor subunit alpha)
- ADAMTS7 (ADAM metallopeptidase with thrombospondin type 1 motif 7)
- ARHGEF39 (Rho guanine nucleotide exchange factor 39)
- DGKD (diacylglycerol kinase delta)
- FGFBP1 (fibroblast growth factor binding protein 1)
- CAVIN2 (caveolae associated protein 2)
- ZNF646 (zinc finger protein 646)
- PCSK5 (proprotein convertase subtilisin/kexin type 5)
- L1RE1
- MRPL51 (mitochondrial ribosomal protein L51)
- GEM (GTP binding protein overexpressed in skeletal muscle)
- TRIM23 (tripartite motif containing 23)
- NR4A1 (nuclear receptor subfamily 4 group A member 1)
- EPN3 (epsin 3)
- CBR1 (carbonyl reductase 1)
- SZT2 (SZT2 subunit of KICSTOR complex)
- ADAM21 (ADAM metallopeptidase domain 21)
- R3HDM2 (R3H domain containing 2)
- PCGF1 (polycomb group ring finger 1)
- TNFSF9 (TNF superfamily member 9)
- TSC22D2 (TSC22 domain family member 2)
- ZNF263 (zinc finger protein 263)
- NME4 (NME/NM23 nucleoside diphosphate kinase 4)
- NOL3 (nucleolar protein 3)
- ZNF507 (zinc finger protein 507)
- NRIP1 (nuclear receptor interacting protein 1)
- RAB37 (RAB37, member RAS oncogene family)
- CETN1 (centrin 1)
- HSPA8 (heat shock protein family A (Hsp70) member 8)
- DMWD (DM1 locus, WD repeat containing)
- PGAP1 (post-GPI attachment to proteins inositol deacylase 1)
- ZKSCAN3 (zinc finger with KRAB and SCAN domains 3)
- TNKS2 (tankyrase 2)
- ERVK3-1 (endogenous retrovirus group K3 member 1)
- CTHRC1 (collagen triple helix repeat containing 1)
- FGB (fibrinogen beta chain)
- TRPT1 (tRNA phosphotransferase 1)
- GPANK1 (G-patch domain and ankyrin repeats 1)
- FUNDC1 (FUN14 domain containing 1)
- ACD (ACD shelterin complex subunit and telomerase recruitment factor)
- AZIN1 (antizyme inhibitor 1)
- CMC4 (C-X9-C motif containing 4)
- LTBP3 (latent transforming growth factor beta binding protein 3)
- PIGO (phosphatidylinositol glycan anchor biosynthesis class O)
- CBLC (Cbl proto-oncogene C)
- TMCO6 (transmembrane and coiled-coil domains 6)
- BAHCC1 (BAH domain and coiled-coil containing 1)
- NAGA (alpha-N-acetylgalactosaminidase)
- TRIM35 (tripartite motif containing 35)
- MYADM (myeloid associated differentiation marker)
- PRELID1 (PRELI domain containing 1)
- PIGH (phosphatidylinositol glycan anchor biosynthesis class H)
- ZNF414 (zinc finger protein 414)
- SLC25A38 (solute carrier family 25 member 38)
- ZNF362 (zinc finger protein 362)
- MMACHC (metabolism of cobalamin associated C)
- CCDC71 (coiled-coil domain containing 71)
- CST6 (cystatin E/M)
- BHMT (betaine--homocysteine S-methyltransferase)
- CLU (clusterin)
- MTRES1 (mitochondrial transcription rescue factor 1)
- CAV2 (caveolin 2)
- PLGRKT (plasminogen receptor with a C-terminal lysine)
- B3GALT6 (beta-1,3-galactosyltransferase 6)
- PTP4A1 (protein tyrosine phosphatase 4A1)
- PRAF2 (PRA1 domain family member 2)
- SPRED2 (sprouty related EVH1 domain containing 2)
- ZNF440 (zinc finger protein 440)
- RBM23 (RNA binding motif protein 23)
- SARDH (sarcosine dehydrogenase)
- ZSCAN26 (zinc finger and SCAN domain containing 26)
- ANAPC16 (anaphase promoting complex subunit 16)
- TPCN1 (two pore segment channel 1)
- RBX1 (ring-box 1)
- QTGAL (queuosine-tRNA galactosyltransferase)
- ALDH1L1 (aldehyde dehydrogenase 1 family member L1)
- LRRFIP1 (LRR binding FLII interacting protein 1)
- ALDH3B1 (aldehyde dehydrogenase 3 family member B1)
- FDFT1 (farnesyl-diphosphate farnesyltransferase 1)
- ZNF608 (zinc finger protein 608)
- ALDH1L2 (aldehyde dehydrogenase 1 family member L2)
- CRIM1 (cysteine rich transmembrane BMP regulator 1)
- ABCC3 (ATP binding cassette subfamily C member 3)
- TMEM184A (transmembrane protein 184A)
- KCTD18 (potassium channel tetramerization domain containing 18)
- ATN1 (atrophin 1)
- TMEM242 (transmembrane protein 242)
- SBNO2 (strawberry notch homolog 2)
- NABP1 (nucleic acid binding protein 1)
- ATXN7L3 (ataxin 7 like 3)
- FEM1A (fem-1 homolog A)
- CRBN (cereblon)
- DNAJB5 (DnaJ heat shock protein family (Hsp40) member B5)
- PAH (phenylalanine hydroxylase)
- CA3 (carbonic anhydrase 3)
- ZNF385B (zinc finger protein 385B)
- ALDH8A1 (aldehyde dehydrogenase 8 family member A1)

Link: https://pubchem.ncbi.nlm.nih.gov/compound/25117126
